# estrogen_mouse_beta null aorta_GDS3064_ligand:27

Organism: Mus musculus
Source: Enrichr library Ligand Perturbations from GEO
Set type: genes differentially expressed after treatment with a ligand
Resource: http://www.ncbi.nlm.nih.gov/geo/

Up-regulated or higher (309):
Vldlr, 4833423F13Rik, 5430404G13Rik, Tnfsf13b, Smim10l2a, Bst2, Tnfrsf12a, Mical2, Gclc, Socs2, Prg4, Btg2, Ca2, Wasf1, Ccn1, Fbln7, Rybp, Rsad2, 2210016H18Rik, Apod, LOC100504898, Smoc1, Zmiz1, Tmt1a2, 4930555G07Rik,
2310076G05Rik, Sfrp4, 9530086O07Rik, Gm19710, Ccdc3, Ssr3, Ifrd1, Tesk1, Aspn, D030041H20RIK, Fam220a, Zbtb21, Lrg1, Plscr4, Gpam, Adamtsl2, G6pdx, Inmt, Cilp, Hrct1, Pak3, BC052040, Trabd2b, C1galt1, LOC100048884,
Ndel1, Pon1, B930053N05Rik, Zfp871, Cebpd, Slc7a5, Lpar1, Spp1, Prcc, Arxes1, GM19773, Nr4a1, Lgals3bp, Myl7, AA386476, AI314604, Cap1, Myocd, Gpx3, 2310068C19Rik, Prtn3, Sgk1, Ccl9, Il33, Lypd8l,
Ifit1, Ccn2, Ctse, Mt2, Clec10a, Galnt15, Stc1, Flrt2, Cygb, Cyp2b10, Zc2hc1a, Mup10, Plpp3, Pdpn, Mmd2, Ahsp, Depp1, Ddit4, Bcl6, Mucl2, Dcpp2, Apol11b, Resf1, Fam124a, Lgals9,
Cfd, Bcl2, Rasl11b, Crim1, Lbp, Hsph1, Cd34, Cd163, Atl2, 4921511E18Rik, Ago2, Thbs1, Bmp2, Bnc2, Sema3g, Fzd8, H3c14, Ube2l6, BC048507, Irf7, C4b, Atp2a3, Atosa, D15Wsu126e, Dnm3os,
Atf3, Aldh16a1, Mfsd2a, Tmt1a3, Desi2, Gja4, Aff4, Fam81a, Nnat, Ly6a, Retnla, C130079B09Rik, 6030422H21Rik, Calhm5, AI429363, Rcan1, Zdhhc23, Spns2, Eeig2, Gsk3b, Nop58, Ano4, Sncg, Arrdc3, Isg15,
Pank3, Lrch1, Fam107a, Heph, Nfil3, Timp1, Hp, Map3k6, Ar, Atp10d, Scn7a, Bcan, Polr1has, Omd, Lancl3, Tmt1a, Bpgm, Slc10a6, Slc25a42, AW555355, Dpep1, Arrdc2, Cd24a, Hsd11b1, C230007H23Rik,
Slc4a1, Ccl6, 9530029O12Rik, Gria1, Dnajb14, Tnmd, Nrip1, Rhou, Zbtb16, Dio2, Frzb, Triobp, Emilin2, Kcnk1, C1qb, Ube2o, Ncoa7, Lmo2, LOC552901, Aff3, Tiparp, Rtp4, Kcns3, Ogn, A130012E19Rik,
4833414E09Rik, Sesn3, Hspa1a, Tes, Akr1cl, Comtd1, Ctr9, Pcp4l1, Marf1, Oasl2, Mmp3, Fxyd6, Dnajb4, Irf4, Bmp8b, Sult5a1, Spta1, Camk2b, Dll1, Schip1, Cyp1b1, Irs2, Trim10, Dhrs11, 9430047G12Rik,
Sdc4, 5830407P18Rik, LOC100503146, Net1, 2900064B18Rik, Srpk1, Gypa, C3, Junb, Higd1c, Lyve1, AI314760, Akr1c14, Isg20, 2310035P21Rik, Scgb2b27, Prol1, Cfh, Zfp52, Ifi205, Igfbp6, Rmnd5b, Swap70, Klf15, A430081F14RIK,
P3h2, D9Ertd306e, Ftl2-ps, Mgl2, Itgb8, 9130009I01Rik, Lcmt2, Ankrd9, Ghr, Tle1, Fibin, Nfkbia, Lepr, A930004J17Rik, Grem2, Sox18, Armh4, Gm8801, Ifi27l2a, Ppp1r15a, Usp18, Cd99, BB166591, Ndnf, Adh1,
Fbxw17, Ndrg1, Tsc22d3, Isyna1, Vwf, Nipal2, Pdgfra, Htra4, Blvra, Irs1, Podn, Hspa1b, Tent5b, Adig, Fbxo31, Adm, Serpina3n, Plod2, Hspa4, C1qa, 9030419F21Rik, Limd1, Errfi1, Mup7, Scarb2,
Eva1a, Gda, Dnajb1, Noct, Tent5c, Sema3d, D5Ertd255e, Gadd45a, Itga5

Down-regulated or lower (291):
Gga3, Cpn2, LOC100505088, Srebf1, Gbp10, Slc27a2, C1qtnf9, AI467606, Cmbl, Mmp2, Kazald1, B230337E12Rik, 4930553P18Rik, H2-Q10, Optc, Vstm4, Itga6, Elovl6, Elapor2, Wscd2, 2010003K11Rik, Kdelr3, Gbp8, Prkab1, LOC100504837,
Itgb2, Agfg2, Myl1, Tspan13, Echdc1, Rrad, H2-Aa, Tceal3, Marcks, Top2a, Rgs5, Creb3l1, Cish, Tgtp1, Actc1, LOC665506, Nxpe4, Id4, Ppp1r36, Slc25a1, Meox2, Bcl11b, Clec1b, Cd52, Col1a1,
Rida, Ppbp, Itm2a, 4921515E04Rik, Igfbp3, Pf4, Col3a1, Fstl1, Paqr6, Nat8l, Apoc1, Postn, Fbp2, Adora1, Pcolce2, Acss2, LOC381765, Slc6a7, Id2, Qpct, Paqr9, Septin4, Hmgb2, Myl2, Fxyd3,
Crispld1, Gm15085, Erap1, Ppa1, Lck, Fyb1, Matn2, Igtp, Kank4, Tmem35a, Islr, Asb5, Acaa1b, AI414108, Fam53b, Inafm2, Dgat2, Fbf1, Mmp17, Pdia5, Aacs, Mapkapk3, AW112010, Enpep, Tppp3,
Tnfaip6, Mtfp1, Ezh2, Psph, Pdk1, Kcnh2, Entpd4, Pm20d2, Tmem79, Serpinh1, Orm1, Dagla, Ltbp2, Rnf125, Fkbp10, Tmem117, GM3601, Susd2, Rag1, Gsta4, Pdlim4, Cxxc5, Clmb, 9630010G10Rik, Upk3b,
Pald1, Ampd3, Ca4, Gmfg, Btbd2, P2ry10, Lrrn4, Pm20d1, Pygm, Aplnr, Hpgd, Tcf7, Adrb1, Slc36a2, Tppp, Clec11a, Ppp1r3b, Sertad4, Stmn1, Coro1a, Col14a1, Aqp1, Parm1, Ecrg4, Chsy1,
Sost, Agpat2, Ctla2b, Mfap5, Col15a1, Plbd1, Fxn, Idi1, Odad4, Cd274, Tgfbi, Tspan18, 9530067D14Rik, Kctd15, Slc25a16, Echdc2, Lratd1, Tcap, Tmem161b, Plek, Myb, Pygl, Dhrs3, Scarb1, Rrm2,
Bhlhb9, Cidea, Gpsm2, 2310069B03Rik, Aldh1l2, Tbc1d10c, Stk26, Cyp2e1, Sfrp2, Rgs4, Cd8b1, Kif7, C1qtnf2, Igfbp2, Il2rg, Zfp3, Gipc2, Prrg3, C230085N15Rik, Pdhb, Cacnb3, S100a8, Manba, Klhl6, Acot11,
Tmem86a, Sbk1, Ezr, Tnnc1, Igkv6-23, Acot1, Lat, Eln, Septin9, Aspg, 5730507C01Rik, Id3, Mfap4, Col18a1, Galnt16, H2-Q6, Ctla2a, Amacr, Fabp5, Rgs18, Satb1, Trav9d-3, AI844685, Smim5, Bmp6,
Dusp14, Col1a2, Dntt, Aldh1a7, B3gnt9, F3, Akap12, Pxdn, Mki67, Ces1f, Gbp6, Tubb1, Irf1, Kcnc4, A130071D04Rik, Thy1, Dysf, H2-Eb1, Tcra, Slc15a2, Mtln, Mtm1, Cd3g, 9130214F15Rik, Pdgfrl,
Angptl7, Wif1, Emb, Ano1, Retn, Ptger3, H2ac23, Insig1, Emcn, Id1, Tmem132a, Lamc3, Speer5-ps1, Dck, Loxl1, Pmvk, Plet1os, Pamr1, Ccn4, Fmod, Mylk2, AI317395, H2-Ab1, Gm11266, Casq1,
C1qtnf3, Stum, Uchl1, AI256396, Cd8a, Tubb2b, Gbe1, Rgs10, Gm3373, Trarg1, Slc22a3, Ptprc, Limd2, Lpar6, Tnc, Mtx2

Study: GDS3064
